Gene list: NVP-BHG712_NCI-H23
Species: Homo sapiens
Database: Harmonizome dataset Tahoe Therapeutics Tahoe 100M Perturbation Atlas
Description: NVP-BHG712 perturbation in NCI-H23 cell line (Tahoe Therapeutics)
Set type: drug perturbation
Association: gene-drug perturbation associations by differential expression of gene following drug perturbation
Measurement: gene expression by RNA-seq

Increased expression (100):
GRAMD1B EEF2 MCL1 HNRNPA2B1 HSP90AB1 HERC4 KPNA4 TXNRD1 HSPA8 HIVEP2 MYH9 AKAP12 ELL2 PLEC ITGB1 DDX5 NFAT5 TPM3 LOC112694756 ATP11A RPL3 HNRNPA1 PRRC2A KLF7 EEF1A1
TRIO MARCHF4 TPI1 ERRFI1 TFPI2 RPS4X PDLIM5 HNRNPH1 SMURF2 INTS6 DOCK5 ZFAND3 ZSWIM6 FLNA IGF1R EIF4H HOMER1 ACTN1 IPO7 SFPQ CLTC WNK1 SNRNP200 SMAD3 SEMA3C
RPS3 OGT VCL DCAF8 CDK17 RTN4 SNAP25 RRM2 PPP6R3 THSD4 FMNL2 YAP1 EXT1 BRD2 DYNC1H1 NUMA1 USP9X UBAP2L WWTR1 PPM1L SHB DNAJC5 DST AGO2 CSNK1A1
NIPBL CTTN CUL3 RPL37 STAT3 DNAJA1 SPTAN1 SPRED2 TRIP12 KRT18 UBR4 HLA-C FBXO11 NR4A3 BIRC2 RCOR1 PMEPA1 CTNNA1 SIPA1L1 ETV3 SLC4A7 FERMT2 DCBLD2 UBE2D3 MYPN

Decreased expression (100):
GAPDH, HSP90B1, PTMA, HSPA5, ITPR2, VIM, TANC2, TMSB10, ERO1A, RSF1, BBX, ATRX, HLA-B, P4HB, PFN1, CANX, EGR1, POTEF, ASH1L, H1-0, COPA, CCT4, LMAN1, MARCKS, PDIA3,
SCD, GNAS, ZCCHC7, RAD51B, MT2A, ANKRD12, KPNB1, YWHAB, RPS15, AFF3, TOP2A, MTHFD1L, WASF2, ZBTB20, RYR3, RPL35A, FMN1, USP34, RBPJ, NUCKS1, S100A10, NAP1L1, MAP4, ZMYND8, WSB1,
FTL, KMT2A, SBF2, RPL8, EHBP1, PDIA6, THOC2, RPL36A, EIF5B, HMGA2, GOLGA4, AKAP9, TAS2R14, SCAF11, EPAS1, ZNF292, TUBA1B, TPT1, RPS6, DEK, AP3B1, SLC25A37, ARID2, IMMP2L, KHDRBS1,
GOSR1, SENP6, NCOA7, PHF20, RPLP2, ATP5F1B, ZFR, CALR, RBM25, RPS8, TMEM263, MAP1LC3B, PHF21A, ACBD3, SRP72, GORASP2, PPDPF, PPP2R5E, COPB2, FTH1, MON2, RPS24, BIRC6, TNRC6B, CD2AP
